TNFAIP3
Homo sapiens, CM4AI KOLF21J CRISPRi Gene Perturbation Atlas, Harmonizome

Up-regulated genes (265):
PRSS37 APOBEC3A GBP4 OLIG3 BKGD PIERCE1 SAMD7 JUND EPPIN ADAM8 THOC6 CCNI2 C9orf152 CD96 F7 GALR3 TSSK1B CABP1 NOX3 KLHDC7B NPPB ENTPD3 CREB3L3 ANKK1 SPAAR
ZNF664-RFLNA GJA9 CMTM2 SPMIP7 ZAR1 NRK CACNA1S OXER1 PPP2R2B MAP3K14 RBBP8NL ABCC11 PXT1 HOXD3 DRD3 VPS26B OR2A12 GPR4 FEZF2 RTBDN NHEJ1 HES7 AKR1C2 TH SDCCAG8
GOLGA8K APOBEC3H TCAP NT5DC4 SMAD1 GBP7 MYBPHL TSPAN32 OR52N1 GPR55 ADAD2 CRH ACSL5 DOK7 NBPF4 KLF1 TRAPPC14 ITIH6 CATSPERH RALBP1 SLC7A6 COXFA4L3 KLK12 OR52H1 LOXL4
FAM81B PKP1 SPOPL BDKRB1 H2AC1 PGAM4 SERPINB11 CHCHD6 PAN3 CHRDL2 LRWD1 FGD5 OR2AG1 GBP3 ACE PRKAB2 BET1 DOCK4 C10orf53 RHOJ POLN COLEC10 ZNF593OS PPP1R36 CST4
HTD2 HLA-DQB2 CD34 RGS9 CRHBP ITPKA CABP7 C20orf202 NHLH1 SFTPB EDN1 OPA1 HK3 GOSR2 ATF7IP2 CIMIP2B ABHD13 SLC6A17 UBXN10 ZNF593 PSMC5 MOS TRAK2 ERFL GOLGA8H
SSTR1 PRRT2 REDIC1 CYP4B1 NR3C2 ZNF768 KRTAP21-2 IL4I1 HHLA2 APBA3 CFHR5 ALCAM CFHR1 SPMAP2L EFCAB3 ADAMTS18 TAS2R46 LCT TUBA3E IARS1 PDCD6IP IQCH H2AC19 FAM228A KLK7
STOML3 SLC25A38 BPIFC CGB2 TK2 CTXN2 THEM5 NPIPB9 FAM237B PRTN3 TMC2 LIMS3 AURKAIP1 LRRC72 GLB1L HTR4 NKPD1 TGM5 DDTL NEU4 GRIN1 PALMD ACKR2 RAB40A TMEM217
NLRP6 ZNF527 MMP10 GPR150 CAMP CSNK2A1 FOXD4L6 ASCL3 CBFB NT5C2 SPDYE3 NRAP MNDA GPD1 CARD6 CLEC20A KLHL1 LUZP4 HMGCS2 ABHD15 TLN1 PRR18 PLPP4 PABPN1L BBS5
SLC5A8 CFB ASB9 GLT1D1 IQCF3 MISP H2BK1 GABRP ZACN USP33 ZFP57 NTRK2 CASP8AP2 SLC5A3 AZIN2 AWAT2 OAZ3 OR1B1 ITGA10 STEAP3 ANGPTL6 SMIM38 IZUMO4 MEI1 RGS9BP
LRRC74B HPCAL4 PIH1D1 BHLHE41 TRHDE PCDHGB4 SMCO3 KRT12 PNMA6F ADPRHL1 CTXND2 TCN1 MUTYH SLC16A1 GPX5 THBD FAM133A HTRA4 NEUROD4 PGC PPARGC1B DUSP15 MB NUP93 JAKMIP1
C1orf185 ZBTB2 SAMD11 CSTL1 TINAG TLR7 TMEM236 TEX26 STPG2 LRCOL1 SERPINB3 RAC2 SPDYE6 GOLGA6A MPG
